pheneticillin-6239
Homo sapiens, Harmonizome dataset CMAP Signatures of Differentially Expressed Genes for Small Molecules

Set type: small molecule perturbation
Association: gene-small molecule associations by differential expression of gene following small molecule perturbation
Measurement: gene expression by microarray

Increased expression (99):
ADAMTS7, AK1, AK2, ASPSCR1, ATAD5, ATN1, B9D1, BABAM2, BIN1, C8ORF60, CABP2, CACNB4, CBLIF, CCNG2, CD6, CDK13, CELSR2, CEP350, CFAP410, CHKB, CIITA, CLCF1, CLCN7, CREM, CUZD1,
DYRK3, EHHADH, ELOA2, ETS2, FARP1, FH, FLJ11292, FOXN2, GEMIN8, GMPPB, GNL3L, GRK5, H2AC14, H2AC17, ICAM1, IFT54, IFT70A, IL16, IL1B, INPP4A, INPP5B, JUN, KANSL1L, KAT6A, KHDRBS2,
KIAA0586, LILRB2, LOC642236, MAP2K5, METTL16, MGAT2, MGC12488, MST1L, MYOZ1, NOP14-AS1, OGFOD2, OSGIN2, OSMR, PALS2, PAOX, PCDHB3, PDAP1, PDE4DIP, PDGFA, PELI1, PGP, PIGN, PLAA, PLEKHG6, PLTP,
POMT2, PPP2R3A, RBFOX1, RPL13P5, RUFY2, RUFY3, SAMD9, SAPCD1, SCAMP1, SLC47A1, SPAG8, STEAP4, STIM1, SUGP1, SYNGR1, TASL, TICAM1, TMEM63A, TPMT, TTLL5, WDR25, ZNF202, ZNF442, ZNF813

Decreased expression (96):
SCAI SF3A3 POLR1B REPS2 NCAM2 KCTD20 CAPG TRMT2B IL17RA NXN TRAIP HIRA SERTAD3 TMUB2 SLC12A8 GPR19 COL4A5 H2BC4 ARHGAP45 KIAA0894 RPRM EIF2AK2 PIGL NCSTN EPB41L5
H1-3 TMEM51 GINS4 DNAJB2 LEMD3 CNKSR1 NUDT13 BEX4 STAG3L4 KBTBD4 RHPN1-AS1 SLC41A3 SOX12 XPNPEP3 TEDC2 ZNF211 MC1R ABHD18 AKAP12 ZNF668 RASA2 AKR1C3 ZNF675 SUSD6 THNSL1
ZNF492 SLC19A2 LRRC20 PEX26 SEMA4D C10orf88 USP5 SIRAL2 GMCL1 XRCC2 CHAC1 ZNF652 SREK1IP1 POLR2J2 LARS1 USP18 DEAF1 IRF2 QTRT1 SPSB1 CCDC88C ARHGAP11A ZNF573 ANKRD28 WDR76
BBC3 ANKRD36 PHACTR4 PIP5K1C GTF2H3 ASH1L SUZ12P1 MINDY1 DDIT3 GFPT2 HIVEP1 FAM86C1P DCUN1D2 MRM1 MFSD11 B3GNT2 GTF2I TTC4 KRABD4 ERCC4 BMAL2
